# estradiol-5960

Organism: Homo sapiens
Source: Harmonizome dataset CMAP Signatures of Differentially Expressed Genes for Small Molecules
Set type: small molecule perturbation
Association: gene-small molecule associations by differential expression of gene following small molecule perturbation
Measurement: gene expression by microarray

Increased expression (100):
CCDC7, ALDH3B1, PADI2, CIZ1, AMPH, OR1D2, UPF3A, IL11RA, HEATR6, NAAA, MOCS1, SPN, CYLC1, FUT6, CHRNB3, TXK, RAP1GAP, ALDH4A1, MST1, CDH6, GCKR, BAIAP3, NFATC3, AGMAT, HOXC13,
RASSF4, CDK18, RGS10, NF1, STX7, ZHX3, ATP11A, HLCS, PDCD4, KRT32, SSBP1, EPS8L1, CASP2, TTLL1, EXD3, TRIM3, GNRHR, UBE3B, GTF2I, ZNF614, RUNX1, TMPRSS2, CACNB1, SPOCK2, NEUROD1,
ALK, TAOK1, CALHM2, REC8, HOOK1, TINAGL1, TRPV4, DRD2, SGSM3, NEO1, KRT37, KAZALD1, CEACAM21, MLH3, GPR161, AK5, HKDC1, TM2D1, KDM8, MAPK7, MYL4, NPIPB15, PLA2G6, LIPG, TSNAXIP1,
KLHL11, SLC16A5, DVL2, TNK2, MEGF9, MPPE1, FEZ2, GLS2, ACOX3, MAPK8, BICD1, SEMA3F, KLK10, VAMP1, IDUA, GAS2, ST3GAL4, ELSPBP1, MUC6, RBM12B, PRDM5, PPP2R5B, ZER1, ZEB1, LINC00652

Decreased expression (96):
- GADD45G (growth arrest and DNA damage inducible gamma)
- THOP1 (thimet oligopeptidase 1)
- CLDN14 (claudin 14)
- LMTK1 (lemur tail kinase 1)
- IPO8 (importin 8)
- CEP112 (centrosomal protein 112)
- CES3 (carboxylesterase 3)
- H4C4 (H4 clustered histone 4)
- GNL3LP1 (G protein nucleolar 3 like pseudogene 1)
- SGK2 (serum/glucocorticoid regulated kinase 2)
- RAB3A (RAB3A, member RAS oncogene family)
- RFPL3 (ret finger protein like 3)
- SYNGR3 (synaptogyrin 3)
- MMP15 (matrix metallopeptidase 15)
- KLF2 (KLF transcription factor 2)
- CSN3 (casein kappa)
- RUNDC3B (RUN domain containing 3B)
- NCS1 (neuronal calcium sensor 1)
- HOXB9 (homeobox B9)
- RNF126P1 (ring finger protein 126 pseudogene 1)
- HINFP (histone H4 transcription factor)
- TMSB15A (thymosin beta 15A)
- LOC100127972
- TRANK1 (tetratricopeptide repeat and ankyrin repeat containing 1)
- NIPAL2 (NIPA like domain containing 2)
- PDE6B (phosphodiesterase 6B)
- TRAF6 (TNF receptor associated factor 6)
- OBSCN (obscurin, cytoskeletal calmodulin and titin-interacting RhoGEF)
- ATAD5 (ATPase family AAA domain containing 5)
- ATAT1 (alpha tubulin acetyltransferase 1)
- SCML2 (Scm polycomb group protein like 2)
- ZNF749 (zinc finger protein 749)
- DEPDC5 (DEP domain containing 5, GATOR1 subcomplex subunit)
- SELENOP (selenoprotein P)
- TCEAL2 (transcription elongation factor A like 2)
- MEGF6 (multiple EGF like domains 6)
- NRTN (neurturin)
- CSF1R (colony stimulating factor 1 receptor)
- WDR18 (WD repeat domain 18)
- HESX1 (HESX homeobox 1)
- ZNF76 (zinc finger protein 76)
- GPALPP1 (GPALPP motifs containing 1)
- ZNF197 (zinc finger protein 197)
- CPZ (carboxypeptidase Z)
- UBQLN4 (ubiquilin 4)
- DIO3 (iodothyronine deiodinase 3)
- STEAP4 (STEAP4 metalloreductase)
- TLX3 (T cell leukemia homeobox 3)
- MAGEF1 (MAGE family member F1)
- SCGB2A2 (secretoglobin family 2A member 2)
- FGF22 (fibroblast growth factor 22)
- KLHL29 (kelch like family member 29)
- NDNF (neuron derived neurotrophic factor)
- ZNF711 (ZFX family zinc finger ZNF711)
- WNT16 (Wnt family member 16)
- ULBP2 (UL16 binding protein 2)
- PTPRH (protein tyrosine phosphatase receptor type H)
- LSM14B (LSM family member 14B)
- DZANK1 (double zinc ribbon and ankyrin repeat domains 1)
- SLC7A9 (solute carrier family 7 member 9)
- SLC4A8 (solute carrier family 4 member 8)
- KIFC3 (kinesin family member C3)
- GNA15 (G protein subunit alpha 15)
- ASPSCR1 (ASPSCR1 tether for SLC2A4, UBX domain containing)
- ZBTB48 (zinc finger and BTB domain containing 48)
- MUC3B (mucin 3B, cell surface associated)
- L2HGDH (L-2-hydroxyglutarate dehydrogenase)
- H3C8 (H3 clustered histone 8)
- GTF3C5 (general transcription factor IIIC subunit 5)
- EPN1 (epsin 1)
- AIRE (autoimmune regulator)
- ALOX5AP (arachidonate 5-lipoxygenase activating protein)
- RPGRIP1L (RPGRIP1 like)
- ZNF668 (zinc finger protein 668)
- SLC2A9 (solute carrier family 2 member 9)
- POLL (DNA polymerase lambda)
- INCENP (inner centromere protein)
- LRP3 (LDL receptor related protein 3)
- LOC202181
- GNAZ (G protein subunit alpha z)
- CTNNBL1 (catenin beta like 1)
- MTG1 (mitochondrial ribosome associated GTPase 1)
- FBXO2 (F-box protein 2)
- APBB1 (amyloid beta precursor protein binding family B member 1)
- CCNT1 (cyclin T1)
- CTAGE1 (cutaneous T cell lymphoma-associated antigen 1)
- UGT8 (UDP glycosyltransferase 8)
- METTL16 (methyltransferase 16, RNA N6-adenosine)
- HLX (H2.0 like homeobox)
- KLF3 (KLF transcription factor 3)
- ZNF214 (zinc finger protein 214)
- ZNF675 (zinc finger protein 675)
- ADAP2 (ArfGAP with dual PH domains 2)
- SCN2A (sodium voltage-gated channel alpha subunit 2)
- RGS19 (regulator of G protein signaling 19)
- ANP32A-IT1 (ANP32A intronic transcript 1)
